CPC007 HA1E 24H-BRD-K89692698-10.0
Homo sapiens, Enrichr library LINCS L1000 Chem Pert

Set type: genes differentially expressed after treatment with a drug or compound
Resource: https://clue.io/

Up-regulated or higher (36):
SHTN1, TANC2, DEFB1, IFRD1, PIGH, CTF1, DLEC1, GGCX, TLK1, MBNL1, ERG, ODAD2, TAF1A, IFNW1, ITGA5, ATP6V0E1, SOX11, RAD50, ASRGL1, ADRB3, DNAJC9, CYTH1, PARD3, CASP6, GDI2,
DTX2, LRRC15, MEAK7, DDX19A, ATRAID, IPO9, CNMD, PRDM5, TALDO1, RBMS1, AFF1

Down-regulated or lower (40):
NUDT21 HDGFL3 PTPRF IPO7 HADHA BEND5 ETS2 TEDAR GNAI3 CXCL5 LOC644450 SUB1 GNL3L LRP3 CDKN2A ATN1 GRAMD1C NPAS2 CDT1 KLHL35 PPP2R5A RASA1 FN1 H3-3B CHST3
AFM NFIB CDC14B ZNF10 LMO4 TMEM109 CTAGE11P FBXW10B TAF6 B9D1 TMEM230 BGN GTF2E2 CA5BP1 ARHGEF2
